Organism: Homo sapiens
Source: Enrichr library LINCS L1000 Chem Pert
Set type: genes differentially expressed after treatment with a drug or compound
Resource: https://clue.io/

Up-regulated or higher (81):
AARS1, ACBD3, ADCY2, ADH5, AKT3, ANGPT2, ANKRD26, APOE, ARHGAP33, ARHGAP35, ARID1A, ASIC1, ATF7IP, ATP5PO, BBX, BCL7A, BEST2, BLNK, BLOC1S1, BMP7, C5, CAV1, CCL25, CDKN1B, CEP104,
CNTN1, COLQ, CORO1A, CRY2, EGFR, EN1, ETV5, FCGR2C, FEN1, FMR1, FOXJ3, FUBP1, GABBR1, GAPDH, HADH, HBB, HESX1, HIGD2A, HNF4G, IGHM, IQCC, KIAA0040, MKNK1, MNAT1, MTCL1,
MX2, NOP14-AS1, NUFIP1, OLFML2B, PCYOX1L, PIP4K2B, POLD4, PRDM16, PTK2B, SASH3, SEC22B, SOS2, TCP10L3, TOX4, WASHC3, ZNF783, ZNF787, ZNF79, ZNF839, ZNHIT1, ZNHIT2, ZNHIT3, ZNHIT6, ZNRF4, ZP2,
ZPBP, ZRSR2, ZSCAN12, ZSCAN16, ZYX, ZZEF1

Down-regulated or lower (84):
- GNL3L (G protein nucleolar 3 like)
- PTPN6 (protein tyrosine phosphatase non-receptor type 6)
- MVB12B (multivesicular body subunit 12B)
- CCZ1 (CCZ1 vacuolar protein trafficking and biogenesis associated)
- CA12 (carbonic anhydrase 12)
- ABL1 (ABL proto-oncogene 1, non-receptor tyrosine kinase)
- ARHGAP35 (Rho GTPase activating protein 35)
- CLPX (caseinolytic mitochondrial matrix peptidase chaperone subunit X)
- ZNF83 (zinc finger protein 83)
- MAP3K12 (mitogen-activated protein kinase kinase kinase 12)
- TAF6 (TATA-box binding protein associated factor 6)
- GNB2 (G protein subunit beta 2)
- CD81 (CD81 molecule)
- BATF (basic leucine zipper ATF-like transcription factor)
- ARHGEF2 (Rho/Rac guanine nucleotide exchange factor 2)
- GJB5 (gap junction protein beta 5)
- ITCH (itchy E3 ubiquitin protein ligase)
- NAXD (NAD(P)HX dehydratase)
- BRCA2 (BRCA2 DNA repair associated)
- CAPZA2 (capping actin protein of muscle Z-line subunit alpha 2)
- CILP (cartilage intermediate layer protein)
- ECD (ecdysoneless cell cycle regulator)
- LAMB4 (laminin subunit beta 4)
- B4GALT7 (beta-1,4-galactosyltransferase 7)
- CBFA2T2 (CBFA2/RUNX1 partner transcriptional co-repressor 2)
- IREB2 (iron responsive element binding protein 2)
- CHD8 (chromodomain helicase DNA binding protein 8)
- CCHCR1 (coiled-coil alpha-helical rod protein 1)
- TMEM230 (transmembrane protein 230)
- CDC14B (cell division cycle 14B)
- LEF1 (lymphoid enhancer binding factor 1)
- HMOX1 (heme oxygenase 1)
- DSG2 (desmoglein 2)
- BTF3P11 (basic transcription factor 3 pseudogene 11)
- KAZALD1 (Kazal type serine peptidase inhibitor domain 1)
- ZNF821 (zinc finger protein 821)
- PRDX6 (peroxiredoxin 6)
- XYLB (xylulokinase)
- MAP2K3 (mitogen-activated protein kinase kinase 3)
- CCNC (cyclin C)
- DYRK1B (dual specificity tyrosine phosphorylation regulated kinase 1B)
- PLEKHH3 (pleckstrin homology, MyTH4 and FERM domain containing H3)
- KBTBD2 (kelch repeat and BTB domain containing 2)
- FXYD7 (FXYD domain containing ion transport regulator 7)
- ARHGAP28 (Rho GTPase activating protein 28)
- BUB1 (BUB1 mitotic checkpoint serine/threonine kinase)
- DPF2 (double PHD fingers 2)
- ADAP2 (ArfGAP with dual PH domains 2)
- ARID4B (AT-rich interaction domain 4B)
- RANBP3 (RAN binding protein 3)
- ADRA1A (adrenoceptor alpha 1A)
- GABRG2 (gamma-aminobutyric acid type A receptor subunit gamma2)
- NRP1 (neuropilin 1)
- CASKIN2 (CASK interacting protein 2)
- OPLAH (5-oxoprolinase, ATP-hydrolysing)
- ARPC2 (actin related protein 2/3 complex subunit 2)
- NPAS2 (neuronal PAS domain protein 2)
- LHCGR (luteinizing hormone/choriogonadotropin receptor)
- IL16 (interleukin 16)
- AK2 (adenylate kinase 2)
- ATP5F1D (ATP synthase F1 subunit delta)
- PRKCI (protein kinase C iota)
- FPGS (folylpolyglutamate synthase)
- COPS7B (COP9 signalosome subunit 7B)
- TMT1A (thiol methyltransferase 1A)
- MIS18A (MIS18 kinetochore protein A)
- ASPH (aspartate beta-hydroxylase)
- MELK (maternal embryonic leucine zipper kinase)
- GUCY1A2 (guanylate cyclase 1 soluble subunit alpha 2)
- DDX31 (DEAD-box helicase 31)
- CLN3 (CLN3 lysosomal/endosomal transmembrane protein, battenin)
- XBP1 (X-box binding protein 1)
- KIR3DL1 (killer cell immunoglobulin like receptor, three Ig domains and long cytoplasmic tail 1)
- NUP188 (nucleoporin 188)
- NOTCH1 (notch receptor 1)
- CHML (CHM like Rab escort protein)
- ASGR2 (asialoglycoprotein receptor 2)
- GJB3 (gap junction protein beta 3)
- ABCE1 (ATP binding cassette subfamily E member 1)
- ASMT (acetylserotonin O-methyltransferase)
- ENPP1 (ectonucleotide pyrophosphatase/phosphodiesterase 1)
- NALF2 (NALCN channel auxiliary factor 2)
- BTD (biotinidase)
- SLC26A1 (solute carrier family 26 member 1)

Gene set: CPC006 MDST8 6H-ski ii-40.0
